BRD-K58270905
Homo sapiens, Harmonizome dataset LINCS L1000 CMAP Chemical Perturbation Consensus Signatures

Set type: small molecule perturbation
Association: gene-small molecule associations by differential expression of gene following small molecule perturbation
Measurement: gene expression by L1000 assay

Increased expression (235):
MACROH2A1, LIG4, NOP10, MAPK14, GIGYF2, WAC, TZMP1, GNB5, GFPT1, PTPRM, KAT6B, SLC8A2, EYA3, DYNC1I2, RIPK2, ELL, USP25, C2CD2L, RPS21, ANKRD46, MAPK6, BCL11A, NLRP3, ADAMTSL3, NUP133,
TSPOAP1, TUT4, AGTR2, ABI1, STK38L, NDUFS1, PRPF38B, RRAGA, OSBPL9, SCFD1, DCAF6, CNKSR2, RPL24, GUCY1A1, FBXL2, DPY19L2P2, RPS7, PGM1, WIPF2, OXSR1, CEBPD, PDHB, CSPP1, JCAD, ATAD2B,
RTF1, PLPBP, RPS24, TYW2, ATP5MG, MCM2, GAD2, SRRM1, RPL22, NDUFB3, ST3GAL6, SMC4, INPP5A, LRRK1, ARGLU1, DGKB, SULF1, FBXO46, CFLAR, PPP1R10, ERLIN2, BBS1, SAMD9, DLGAP2, MEFV,
MYB, CD164, SERPINB10, MYLK, PIK3CG, PRCP, RAB23, ITFG1, GRHL2, SQOR, GPBP1L1, LUC7L2, RSU1, ZZZ3, DEPTOR, FAIM, TGDS, DSP, CPN1, MTMR4, USP8, DHX35, FUBP1, MAGEA8, GPNMB,
CSDE1, MXD1, EFCAB14, ATP2C1, LMBRD1, UIMC1, PPP1R12A, AMBRA1, PSMD6, PRDX3, TPP2, BTK, TNFRSF17, IL4R, SERPINB2, RPL27A, DCTN6, PIK3R4, AGK, SRP14, RAB2A, GCNT1, SPP1, RPS10, UBE2V1,
CALB1, EVI2A, WNT2, TNFAIP8, APLP1, NDUFAF1, PRPF18, MTUS2, ADSS2, ENTPD1, PTPRN, SLC43A1, LGR5, MCM4, LAMTOR3, ASPN, CTBS, RIOX2, MARCHF7, RPS20, NT5C2, NUMB, PRKRA, LLGL2, GPR6,
KYAT3, ACADM, GUCY1B1, NDUFS3, EAPP, BDH1, RPLP2, KHSRP, ITGB5, SAXO6, MARCHF5, NDUFS4, RAF1, RPE, IQCB1, PTS, NDUFB4, EED, ARID3A, BST1, SMAD5, ETFA, ERO1A, GVINP1, FAM216A,
NCOA3, NMD3, IQSEC3, RSRC2, KLHL9, TRAPPC6A, DRD1, UNC13A, TAC3, CAPN7, TSC22D2, ESD, PCLAF, SMG8, SEC62, ADPRM, DLAT, EI24, CRYGD, ABHD17B, LINC00339, TMBIM1, SDHD, JUP, TESMIN,
MAN1A2, ESRP1, PLA2G7, VCAN, KDM5B, EBAG9, FH, DENND5A, ACOT13, CALR, SYPL1, TSPYL4, CYTIP, LRIF1, EIF3M, STARD8, UBA52, NUCB2, YRDC, TSG101, MSL1, RNF13, UQCRH, WHR1, STK25,
FAM32A, CCL18, OPRK1, TBC1D1, PLN, LAT2, C11orf71, HSP90AA1, COX17, DOP1B

Decreased expression (282):
PIWIL2, CRABP2, PTPRZ1, PCSK7, OMP, AKT1, GALR1, TUBB2B, CXCL14, ASTN2, EPB41L4A, RAMP3, H2AP, UFM1, NOC4L, NPFFR1, CTSW, S1PR5, CLDN11, MMRN2, CC2D1A, ACVRL1, IL13RA2, BTBD18, TAOK1,
PCDHGA1, P3H4, MLN, SLC25A42, COL9A2, MDK, RAMP2, SHH, SLC4A8, ZNF785, CAV2, ARAF, INSL6, COL13A1, LPCAT1, PRLH, TSSK1B, MAP4K1, ADCY1, PDGFD, TMEM222, SDHA, CST5, MVK, CIDEA,
TPSD1, FZD2, NKAIN1, SPATA6, IRGC, MTMR10, ZFP2, PAEP, CRIP1, DTNA, SOX5, CCDC70, HSDL2, FBXO2, PRAMEF11, NDUFS6, LCN1, HIRIP3, CITED1, TSSK2, ASPSCR1, TEX264, HAPLN2, RAB40AL, FZD9,
PIGT, NECAB3, SOX18, SCRT1, SEC14L3, EGFR, ADAMTS3, HLA-DRB6, DBF4B, LIFR, TEX28, ARR3, CATSPERG, HYI, NEUROG3, TIMM22, NTRK3, SRPX, MPZ, GPC3, TYMP, CEP112, TREX2, OPRPN, ARHGAP4,
GRIA4, SLC35A3, LMF2, ABCA8, WDR25, IFI35, ZNF721, ADAMTSL2, ETNK2, PAFAH2, ACSF2, COL9A1, HHAT, TRPM8, PRMT7, TRAPPC8, RHBDL1, ASCC3, GALNT8, HSF4, NLGN1, GSC2, EPHB3, FEZ1, SIPA1,
IDH3G, ANGPTL7, MAP2K7, GRK4, SLC1A7, SYNJ2BP, UPP1, MTRR, TP53AIP1, EBNA1BP2, TTC38, WNT11, TNFRSF1B, HTR1B, SPINK5, ALLC, ATP8B1, CHAD, NR5A1, OCM2, SMUG1, POU3F1, LYPD1, KAZALD1, NPRL3,
ACKR1, CD36, NACAD, SLC6A7, RHBDD3, BLVRA, LRRC3, BCAP31, EFNA2, CNTN2, ASAP3, DHX58, PANX1, CRY1, CCL25, SPI1, ABO, PAX7, CCDC93, GUCY2D, FGF3, NBR2, PSPN, RASIP1, OSBPL7,
KITLG, CASP6, DPM2, CHRNA4, JAG2, NEUROG1, POU3F3, TNR, CYP1A1, NPY2R, KLK14, NDOR1, DMBT1, CILK1, SYTL2, ADRB2, MAN2B1, TNFRSF11A, ANKEF1, LHX5, ACD, ADIPOQ, HTR1A, WNT1, GRIN2D,
IRX4, NTN1, ANGPT2, NEUROG2, FOXD2, CLOCK, PCOLCE, ZNF562, ITGA7, RDH5, KRT1, NRG2, RHOC, TSN, AMHR2, TDRKH, HCN4, ZFP36L1, CCDC40, EXO5, CDON, NPBWR2, MRPL28, PALMD, SERPINA3,
TFAP2C, LYL1, NT5M, LINC01565, KCNQ2, ALOX12B, SOX2, PCDHA10, HKDC1, B3GALT5, CIB2, NEFH, ALG3, RYR1, SYNPO, SCNN1B, WNT16, METTL16, NPPC, OR3A2, LMAN2L, VPS26A, GLCE, TANC2, SRPX2,
PFKFB1, QKI, SEMA5A, SLC4A7, PRSS50, KDM4D, GBA1LP, CLEC3B, NFIB, WDR45, DCHS1, CYP2U1, PPP1R26, HROB, MAGED2, MB, CD63, SCAMP3, SLC17A4, KCNE1, GPR143, DISC1, RPL13P5, ADGRB1, GRPR,
ABCB4, PLOD3, SI, CACNG4, PTHLH, ZNF440, ASPA
